Organism: Homo sapiens
Source: Harmonizome dataset CMAP Signatures of Differentially Expressed Genes for Small Molecules
Set type: small molecule perturbation
Association: gene-small molecule associations by differential expression of gene following small molecule perturbation
Measurement: gene expression by microarray

Increased expression (99):
- GPR137 (G protein-coupled receptor 137)
- TXNRD2 (thioredoxin reductase 2)
- SP110 (SP110 nuclear body protein)
- GM2A (ganglioside GM2 activator)
- GLIPR1 (GLI pathogenesis related 1)
- ACADS (acyl-CoA dehydrogenase short chain)
- CDK18 (cyclin dependent kinase 18)
- RPL10L (ribosomal protein L10 like)
- CEP295 (centrosomal protein 295)
- STX2 (syntaxin 2)
- POPDC3 (popeye domain cAMP effector 3)
- OTUB2 (OTU deubiquitinase, ubiquitin aldehyde binding 2)
- NUP50 (nucleoporin 50)
- UBOX5 (U-box domain containing 5)
- SLCO3A1 (solute carrier organic anion transporter family member 3A1)
- SQSTM1 (sequestosome 1)
- STXBP6 (syntaxin binding protein 6)
- PMEL (premelanosome protein)
- MACF1 (microtubule actin crosslinking factor 1)
- PLA2G4C (phospholipase A2 group IVC)
- LOC202181
- KCTD7 (potassium channel tetramerization domain containing 7)
- RIN1 (Ras and Rab interactor 1)
- BLZF1 (basic leucine zipper nuclear factor 1)
- USB1 (U6 snRNA biogenesis phosphodiesterase 1)
- VIPR1 (vasoactive intestinal peptide receptor 1)
- BAHCC1 (BAH domain and coiled-coil containing 1)
- JADE2 (jade family PHD finger 2)
- FLJ11292
- ESRRA (estrogen related receptor alpha)
- MARK4 (microtubule affinity regulating kinase 4)
- TUBA3C (tubulin alpha 3c)
- ADTRP (androgen dependent TFPI regulating protein)
- SLC48A1 (solute carrier family 48 member 1)
- SCHIP1 (schwannomin interacting protein 1)
- OLFML2A (olfactomedin like 2A)
- KCNK5 (potassium two pore domain channel subfamily K member 5)
- TEF (TEF transcription factor, PAR bZIP family member)
- ICA1 (islet cell autoantigen 1)
- DSCAM (DS cell adhesion molecule)
- HHAT (hedgehog acyltransferase)
- TBX5 (T-box transcription factor 5)
- GPR153 (G protein-coupled receptor 153)
- DOCK9 (dedicator of cytokinesis 9)
- NUMA1 (nuclear mitotic apparatus protein 1)
- AMT (aminomethyltransferase)
- ENOX2 (ecto-NOX disulfide-thiol exchanger 2)
- REST (RE1 silencing transcription factor)
- SLC6A6 (solute carrier family 6 member 6)
- BAZ2A (bromodomain adjacent to zinc finger domain 2A)
- SLC12A5 (solute carrier family 12 member 5)
- POFUT1 (protein O-fucosyltransferase 1)
- ADAP2 (ArfGAP with dual PH domains 2)
- SIGLEC15 (sialic acid binding Ig like lectin 15)
- DNAJB9 (DnaJ heat shock protein family (Hsp40) member B9)
- CDC25A (cell division cycle 25A)
- KRT9 (keratin 9)
- FOXO1 (forkhead box O1)
- ERBB4 (erb-b2 receptor tyrosine kinase 4)
- PPP4R4 (protein phosphatase 4 regulatory subunit 4)
- HR (HR lysine demethylase and nuclear receptor corepressor)
- EGFR (epidermal growth factor receptor)
- ISG20L2 (interferon stimulated exonuclease gene 20 like 2)
- IKBKB (inhibitor of nuclear factor kappa B kinase subunit beta)
- DOCK5 (dedicator of cytokinesis 5)
- ABCA12 (ATP binding cassette subfamily A member 12)
- MNMIP1 (manchette microtubule inner protein 1)
- RPL10 (ribosomal protein L10)
- NFKBIL1 (NFKB inhibitor like 1)
- SH3GL3 (SH3 domain containing GRB2 like 3, endophilin A3)
- TIMP3 (TIMP metallopeptidase inhibitor 3)
- STX1A (syntaxin 1A)
- CDC42EP3 (CDC42 effector protein 3)
- MASP2 (MBL associated serine protease 2)
- PSAT1 (phosphoserine aminotransferase 1)
- TRIM3 (tripartite motif containing 3)
- PAIP2B (poly(A) binding protein interacting protein 2B)
- IKBKE (inhibitor of nuclear factor kappa B kinase subunit epsilon)
- EPN2 (epsin 2)
- CD34 (CD34 molecule)
- DNAJB12 (DnaJ heat shock protein family (Hsp40) member B12)
- EIF5A2 (eukaryotic translation initiation factor 5A2)
- ATPAF2 (ATP synthase mitochondrial F1 complex assembly factor 2)
- ARHGAP33 (Rho GTPase activating protein 33)
- RALGPS2 (Ral GEF with PH domain and SH3 binding motif 2)
- HOMER3 (homer scaffold protein 3)
- DOK1 (docking protein 1)
- GPR27 (G protein-coupled receptor 27)
- TARP (TCR gamma alternate reading frame protein)
- BAIAP3 (BAI1 associated protein 3)
- APBB2 (amyloid beta precursor protein binding family B member 2)
- CHRM3 (cholinergic receptor muscarinic 3)
- GRIK5 (glutamate ionotropic receptor kainate type subunit 5)
- SYBU (syntabulin)
- LRRC37A3 (leucine rich repeat containing 37 member A3)
- PDLIM3 (PDZ and LIM domain 3)
- CFAP410 (cilia and flagella associated protein 410)
- ARHGEF1 (Rho guanine nucleotide exchange factor 1)
- PLA2G10 (phospholipase A2 group X)

Decreased expression (96):
- IFT22 (intraflagellar transport 22)
- ZNF480 (zinc finger protein 480)
- PGGHG (protein-glucosylgalactosylhydroxylysine glucosidase)
- ZNF331 (zinc finger protein 331)
- GRB7 (growth factor receptor bound protein 7)
- TWF2 (twinfilin actin binding protein 2)
- SCN1B (sodium voltage-gated channel beta subunit 1)
- SULT4A1 (sulfotransferase family 4A member 1)
- IL12RB1 (interleukin 12 receptor subunit beta 1)
- TCTN2 (tectonic family member 2)
- CHST8 (carbohydrate sulfotransferase 8)
- MYO1E (myosin IE)
- CDKL3 (cyclin dependent kinase like 3)
- UNC93B1 (unc-93B1 regulator of TLR signaling)
- TNFRSF11A (TNF receptor superfamily member 11a)
- CD83 (CD83 molecule)
- ARID3B (AT-rich interaction domain 3B)
- MAP9 (microtubule associated protein 9)
- CORO7 (coronin 7)
- C8ORF60
- GMPR (guanosine monophosphate reductase)
- TFF2 (trefoil factor 2)
- PRR14L (proline rich 14 like)
- PDPR (pyruvate dehydrogenase phosphatase regulatory subunit)
- SREK1IP1 (SREK1 interacting protein 1)
- ADAM15 (ADAM metallopeptidase domain 15)
- NEUROD4 (neuronal differentiation 4)
- SERPINA5 (serpin family A member 5)
- CBX4 (chromobox 4)
- DNM1 (dynamin 1)
- ABHD3 (abhydrolase domain containing 3, phospholipase)
- CHKB (choline kinase beta)
- DTX4 (deltex E3 ubiquitin ligase 4)
- DYNC2I1 (dynein 2 intermediate chain 1)
- HOXC10 (homeobox C10)
- GBP2 (guanylate binding protein 2)
- TMCC2 (transmembrane and coiled-coil domain family 2)
- H2AC13 (H2A clustered histone 13)
- ARC (activity regulated cytoskeleton associated protein)
- ASB9 (ankyrin repeat and SOCS box containing 9)
- SPINK4 (serine peptidase inhibitor Kazal type 4)
- RPAP1 (RNA polymerase II associated protein 1)
- SLC3A1 (solute carrier family 3 member 1)
- NDE1 (nudE neurodevelopment protein 1)
- BMP4 (bone morphogenetic protein 4)
- ALOX12P2 (arachidonate 12-lipoxygenase pseudogene 2)
- WNT10B (Wnt family member 10B)
- CHML (CHM like Rab escort protein)
- ULBP2 (UL16 binding protein 2)
- HMOX1 (heme oxygenase 1)
- ZNF227 (zinc finger protein 227)
- ZNF770 (zinc finger protein 770)
- TRMT2A (tRNA methyltransferase 2A)
- TNS2 (tensin 2)
- MEFV (MEFV innate immunity regulator, pyrin)
- VAX2 (ventral anterior homeobox 2)
- PITPNM1 (phosphatidylinositol transfer protein membrane associated 1)
- LGALS4 (galectin 4)
- FLJ22184
- DAPP1 (dual adaptor of phosphotyrosine and 3-phosphoinositides 1)
- MCOLN3 (mucolipin TRP cation channel 3)
- MRPL44 (mitochondrial ribosomal protein L44)
- CBX8 (chromobox 8)
- C5AR2 (complement C5a receptor 2)
- TICAM1 (TIR domain containing adaptor molecule 1)
- THNSL2 (threonine synthase like 2)
- TLR5 (toll like receptor 5)
- MICALL2 (MICAL like 2)
- CORO2A (coronin 2A)
- CCP110 (centriolar coiled-coil protein 110)
- ROM1 (retinal outer segment membrane protein 1)
- HNRNPUL2 (heterogeneous nuclear ribonucleoprotein U like 2)
- ACIN1 (apoptotic chromatin condensation inducer 1)
- SOAT1 (sterol O-acyltransferase 1)
- POM121 (POM121 transmembrane nucleoporin)
- BPGM (bisphosphoglycerate mutase)
- WDR25 (WD repeat domain 25)
- RNF170 (ring finger protein 170)
- LOC257152
- LHPP (phospholysine phosphohistidine inorganic pyrophosphate phosphatase)
- H2AC14 (H2A clustered histone 14)
- NEK11 (NIMA related kinase 11)
- TUBG2 (tubulin gamma 2)
- ASPHD1 (aspartate beta-hydroxylase domain containing 1)
- POLH (DNA polymerase eta)
- MTERF4 (mitochondrial transcription termination factor 4)
- KCTD20 (potassium channel tetramerization domain containing 20)
- ZNF516 (zinc finger protein 516)
- PCDHA6 (protocadherin alpha 6)
- SPINK5 (serine peptidase inhibitor Kazal type 5)
- ZNF324 (zinc finger protein 324)
- CHAC1 (ChaC glutathione specific gamma-glutamylcyclotransferase 1)
- VEGFB (vascular endothelial growth factor B)
- LZTR1 (leucine zipper like post translational regulator 1)
- SECISBP2 (SECIS binding protein 2)
- ANKRD36 (ankyrin repeat domain 36)

Gene set: josamycin-1534
